Gene set: CNP
Species: Homo sapiens
Database: Harmonizome dataset CM4AI KOLF21J CRISPRi Gene Perturbation Atlas
Description: 2',3'-cyclic nucleotide 3' phosphodiesterase.  (NCBI Entrez Gene Database, 1267)
Set type: gene perturbation
Association: gene-gene perturbation associations by differential expression of gene A following perturbation of gene B
Measurement: gene expression by RNA-seq

Increased expression (177):
CYSLTR1, UPK3B, F2, MLN, NXPE1, GOLGA7B, C2CD4A, RXFP2, TULP2, LIX1, ESR1, THSD8, NOTCH2NLB, CD38, STRC, MEIOSIN, SKOR2, SOX9, ARMCX1, SAV1, CSF2, PNPLA1, TMEM217, OCSTAMP, HNF1A,
PSCA, NDP, PROC, RAX2, PITX2, HOXB3, FGF6, FGF3, PMCH, MGAT4D, SPACA7, RD3, CLEC14A, AVP, CRYGB, MUC22, GALNT5, OR2D3, ZNF503, ASB15, SRMS, FOXD1, ELF3, OR5P2, FPR1,
SPDYE6, OR51B4, VSX2, OAS2, MTNR1B, CHRNG, GPR52, MYOM2, GYPB, PGLYRP2, MTMR9, TMEM191B, SIM2, PCDHGB3, TCHH, ZNF467, CATSPER3, FABP1, SCGB3A1, PAX2, BHLHA15, HBG2, CHRNA9, FBXO47, P2RX2,
CER1, VWA3B, MUC13, UGT2B17, KLF2, PTPRH, CCN6, AQP7, FYB1, CLXN, UTS2R, CHIT1, WNT1, DENND2C, CALHM4, CDC42EP2, SERPINB2, FAIM2, SMIM31, TUBB8B, DNAAF6, NCR3, NOBOX, SLC4A1, ITGB2,
ZC3H10, AKR1B10, RNF224, RERGL, ITPKA, SNTN, MCHR1, SLC34A3, TEX36, TGM6, OR10G3, IL37, LGI1, GPR179, ZNF407, FUT6, PIK3C2G, GBP2, SPATS1, CCL24, TFAP2A, APOH, MBOAT4, KRT15, SFTPA1,
PRND, OR1B1, RUFY4, B4GAT1, TBC1D21, MT4, LTB4R2, DDX47, EPHA3, SYMPK, TM9SF2, ZCCHC24, FMN1, AARS1, ZNF776, CHRNA5, MUC5B, TF, SUV39H1, TMC2, CMBL, GRPR, GATA3, KNSTRN, LGR6,
UPK3A, ZNF493, KCNS1, RFFL, CDX4, LONRF2, SELENOW, OBSCN, GPAT4, FAM53C, DBNDD2, PPP6R1, SUPT4H1, DGLUCY, PPP1R1A, DNALI1, ESPL1, PDK1, CIAO2B, IFT43, DLG1, CIC, ANKRD44, TCHP, PSMB10,
AP3M2, GNA12

Decreased expression (105):
LMX1B, H4C6, NR1I2, KCNK13, FSTL3, CCNA1, EVPL, RIT1, FGF4, CNP, CLC, DNM1L, NME3, GNA15, GGN, RSPO3, GBA3, TDRD5, NFU1, FOXG1, NCKAP1, KIF18B, PRR22, GAD1, IGFBP7,
RBBP7, SERPINB8, PRR4, TM4SF19, PEAK3, LRRN4, PCDH11X, IRAG2, ZFTRAF1, RBPJL, CXCL16, KLHL41, CTXN2, SERPINI2, SLC7A9, C3orf80, PADI3, OR2AG2, TET2, CCDC158, ABCA1, PCDH10, RBM20, TNMD, UFSP1,
OR56A3, KCTD19, NRIP2, POLR2J2, LAMC2, TMEM14A, ACIN1, IKBKE, FOXRED2, NFIL3, AP3B1, SHOC1, DIABLO, FGFR2, ADORA1, ZBTB35, ZSCAN20, RBM14, TMEM265, ELF2, RHOV, INO80C, GAGE10, HORMAD2, BAIAP3,
EPSTI1, CKS1B, FKBP8, TTLL9, SCP2, ACACB, SOCS5, CHRNB4, IKZF5, CCDC134, TMEM147, DISP1, AIF1L, ZNF304, APOOL, PTPN18, ATP6V1G1, ZNF572, CDH2, CCDC88B, CSTF3, SYNPR, CDK5RAP1, TDG, ZNF430,
MRPS18A, PSMC3IP, SLC24A5, ZNF573, IFI27L2
